CPC015 MCF7 24H-BRD-K42635745 (suloctidil)-10.0
Homo sapiens, Enrichr library LINCS L1000 Chem Pert

Set type: genes differentially expressed after treatment with a drug or compound
Resource: https://clue.io/

Up-regulated or higher (22):
AMZ2, ASPH, BATF, BET1, CBFA2T2, CD3E, CDC20, CFAP45, CIZ1, CLPX, CLTA, CRBN, DSG2, FLJ42627, FRMPD4, GHR, GPR65, KIF2C, LHX1, NAXD, NRG1, PTK2B

Down-regulated or lower (9):
- BCAT2 (branched chain amino acid transaminase 2)
- CREBBP (CREB binding lysine acetyltransferase)
- CYLD (CYLD lysine 63 deubiquitinase)
- EIF2B3 (eukaryotic translation initiation factor 2B subunit gamma)
- HESX1 (HESX homeobox 1)
- NRSN2 (neurensin 2)
- NRTN (neurturin)
- PCMT1 (protein-L-isoaspartate (D-aspartate) O-methyltransferase)
- PRKCI (protein kinase C iota)
